Organism: Homo sapiens
Source: Enrichr library LINCS L1000 Chem Pert
Set type: genes differentially expressed after treatment with a drug or compound
Resource: https://clue.io/

Up-regulated or higher (88):
- ANK1 (ankyrin 1)
- BIRC3 (baculoviral IAP repeat containing 3)
- PPIA (peptidylprolyl isomerase A)
- SLC22A17 (solute carrier family 22 member 17)
- PRNP (prion protein (Kanno blood group))
- USP14 (ubiquitin specific peptidase 14)
- TAOK2 (TAO kinase 2)
- RETREG2 (reticulophagy regulator family member 2)
- RRAGA (Ras related GTP binding A)
- DSP (desmoplakin)
- PPFIBP2 (PPFIB scaffold protein 2)
- NPAS1 (neuronal PAS domain protein 1)
- KLHL9 (kelch like family member 9)
- IGSF9B (immunoglobulin superfamily member 9B)
- PREPL (prolyl endopeptidase like)
- ZNRF4 (zinc and ring finger 4)
- DEFB1 (defensin beta 1)
- HUNK (hormonally up-regulated Neu-associated kinase)
- KIAA0894
- TMEM106C (transmembrane protein 106C)
- NAV2 (neuron navigator 2)
- ENDOU (endonuclease, poly(U) specific)
- PLEKHH3 (pleckstrin homology, MyTH4 and FERM domain containing H3)
- PRAMEF12 (PRAME family member 12)
- LILRA2 (leukocyte immunoglobulin like receptor A2)
- TRIM13 (tripartite motif containing 13)
- FRMPD1 (FERM and PDZ domain containing 1)
- PIH1D1 (PIH1 domain containing 1)
- GNA15 (G protein subunit alpha 15)
- TAF1D (TATA-box binding protein associated factor, RNA polymerase I subunit D)
- NFKBIE (NFKB inhibitor epsilon)
- NPAS2 (neuronal PAS domain protein 2)
- PSD4 (pleckstrin and Sec7 domain containing 4)
- LAMA1 (laminin subunit alpha 1)
- ADGRV1 (adhesion G protein-coupled receptor V1)
- COX7A2 (cytochrome c oxidase subunit 7A2)
- NOX4 (NADPH oxidase 4)
- GMFB (glia maturation factor beta)
- ELK4 (ETS transcription factor ELK4)
- CAPG (capping actin protein, gelsolin like)
- IMPDH1 (inosine monophosphate dehydrogenase 1)
- OXA1L (OXA1L mitochondrial inner membrane insertase)
- PRR14 (proline rich 14)
- ZNF84 (zinc finger protein 84)
- ADD3 (adducin 3)
- NSUN7 (NOP2/Sun RNA methyltransferase family member 7)
- BTD (biotinidase)
- AURKA (aurora kinase A)
- HUS1 (HUS1 checkpoint clamp component)
- CTSB (cathepsin B)
- ATP2A3 (ATPase sarcoplasmic/endoplasmic reticulum Ca2+ transporting 3)
- EAPP (E2F associated phosphoprotein)
- KBTBD11 (kelch repeat and BTB domain containing 11)
- TM4SF1 (transmembrane 4 L six family member 1)
- NPR2 (natriuretic peptide receptor 2)
- HBS1L (HBS1 like translational GTPase)
- HERPUD1 (homocysteine inducible ER protein with ubiquitin like domain 1)
- SIGLEC8 (sialic acid binding Ig like lectin 8)
- TP53BP1 (tumor protein p53 binding protein 1)
- APOA1 (apolipoprotein A1)
- NAP1L1 (nucleosome assembly protein 1 like 1)
- DCAF11 (DDB1 and CUL4 associated factor 11)
- CALU (calumenin)
- VCL (vinculin)
- KIF1B (kinesin family member 1B)
- KDM4C (lysine demethylase 4C)
- L1CAM (L1 cell adhesion molecule)
- KLF3-AS1 (KLF3 antisense RNA 1)
- ZP2 (zona pellucida glycoprotein 2)
- ZRSR2 (zinc finger CCCH-type, RNA binding motif and serine/arginine rich 2)
- SULT1E1 (sulfotransferase family 1E member 1)
- RPAIN (RPA interacting protein)
- IGF1R (insulin like growth factor 1 receptor)
- CBLB (Cbl proto-oncogene B)
- EHD2 (EH domain containing 2)
- PRMT8 (protein arginine methyltransferase 8)
- RGS9 (regulator of G protein signaling 9)
- GJB3 (gap junction protein beta 3)
- CD81 (CD81 molecule)
- XIST (X inactive specific transcript)
- ESR1 (estrogen receptor 1)
- ATP6V0D1 (ATPase H+ transporting V0 subunit d1)
- KRT10 (keratin 10)
- ZNF839 (zinc finger protein 839)
- KLHL20 (kelch like family member 20)
- STXBP1 (syntaxin binding protein 1)
- PTPN2 (protein tyrosine phosphatase non-receptor type 2)
- CCHCR1 (coiled-coil alpha-helical rod protein 1)

Down-regulated or lower (89):
DSCC1 CCL19 AGL ARPP19 C1orf115 CHML EED GATA3 TMEM255A CCNC IGFALS AZI2 APOBR ARMC9 SH3BP5 CUL4B BABAM2 VCAN PPP2R5D RBM48 BZW1 STK25 CTNNA1 RAI14 COX15
FN1 UTP25 CDC40 TIMM9 BTG3 CDK5RAP3 CSNK1A1 UBE3B ATXN7L1 LPGAT1 OXCT1 BSPRY FAM13A CFAP68 ZMIZ1 PAIP1 AOX1 TLR4 CEP170 PXN H2BC12 CEP85 CDK17 HDGFL3 ESRRA
EIF3M INF2 EPHA3 CPNE6 EPS8L2 PWP1 ZNF443 NREP ABCA5 ABCA6 HAGH CUL5 ST6GAL1 MBNL1 BCAT1 BBS4 TSPAN4 ATG12 NCK2 NRXN2 PLA2G15 ASS1 BLOC1S1 TEX41 CD8B
GABRR2 HLA-DMA HESX1 FAS CYP3A43 DCUN1D4 ASMT GOLGA7 DDR1 EML3 FERMT2 NUP133 CENPC ATP6V1D

Gene list: CPC006 SKLU1 6H-pp-110-22.2
